Set: RP11-115C21.2-ASO_G0246089_02-DEGs
Species: Homo sapiens
Database: Enrichr library FANTOM6 lncRNA KD DEGs
Set type: genes differentially expressed after knockdown, knockout, mutation or overexpression of the named gene
Resource: https://fantom.gsc.riken.jp/6/

Down-regulated or lower (29):
- ADAMTS12 (ADAM metallopeptidase with thrombospondin type 1 motif 12)
- ANKRD17 (ankyrin repeat domain 17)
- ANKRD26 (ankyrin repeat domain 26)
- BCAS3 (BCAS3 microtubule associated cell migration factor)
- BMPR2 (bone morphogenetic protein receptor type 2)
- CCL2 (C-C motif chemokine ligand 2)
- CDC73 (cell division cycle 73)
- CIP2A (cellular inhibitor of PP2A)
- CLIP4 (CAP-Gly domain containing linker protein family member 4)
- CYP27A1 (cytochrome P450 family 27 subfamily A member 1)
- DCTN6 (dynactin subunit 6)
- DPYSL3 (dihydropyrimidinase like 3)
- EPHB1 (EPH receptor B1)
- FOCAD (focadhesin)
- GMFB (glia maturation factor beta)
- GNA12 (G protein subunit alpha 12)
- GUCY1A2 (guanylate cyclase 1 soluble subunit alpha 2)
- KIAA1217 (KIAA1217)
- MAN1A1 (mannosidase alpha class 1A member 1)
- MAN1A2 (mannosidase alpha class 1A member 2)
- MARCHF7 (membrane associated ring-CH-type finger 7)
- MCPH1-DT (MCPH1 divergent transcript)
- NNT (nicotinamide nucleotide transhydrogenase)
- PPP1R13B (protein phosphatase 1 regulatory subunit 13B)
- PRRG1 (proline rich and Gla domain 1)
- RAB27A (RAB27A, member RAS oncogene family)
- RESF1 (retroelement silencing factor 1)
- RMDN3 (regulator of microtubule dynamics 3)
- SLC35G2 (solute carrier family 35 member G2)
